Experiment: HOXA11 SIRNA BT549 HUMAN GSE79586 RNASEQ UP
Species: Homo sapiens
Database: ChEA3 benchmark signatures
Content: genes that go up after a single transcription factor is knocked out, knocked down or overexpressed (GEO study)

Genes (258):
ACTB, ACTG1, ADAM9, ADAR, AHNAK, AHNAK2, ALDH9A1, ANK1, ANKRD52, ANLN, ANPEP, ANXA1, ANXA2, ARL6IP5, ARPC1A, ASS1, ATP2A2, ATP5F1B, ATP5F1E, ATP6AP1, AXL, AZIN1, B2M, BCAP31, BNIP3L,
BSG, CALM2, CALM3, CBX3, CCN1, CCT3, CCT5, CCT6A, CD164, CDC25B, CDK6, CEBPD, CLIC1, CLU, COL1A2, COL4A5, COL5A1, COTL1, CRABP2, CTSB, CTSD, CXCL5, CYP1B1, DNAJA1, DSP,
DTX3L, ECE1, EEF1A1, EEF1G, EEF2, EIF3C, EIF3E, EIF4A1, EIF4A2, EIF4EBP2, ENO1, ENTPD6, EPHB4, ERRFI1, ETS1, FBXO32, FKBP1A, FTH1, GALNT2, GFPT2, GNG11, GOLM1, H1-0, H2AC6, H3-3A,
HELZ2, HLA-B, HLA-C, HMGB2, HSP90AB1, HSPA1A, HSPA1B, HSPA5, HSPA8, HSPB1, HSPD1, IFI6, IFIT1, IFITM3, IGF2BP3, IGF2R, IGFBP3, IL1RAP, IL6ST, ISG15, ITGA3, ITGB1, KIF1C, LAPTM4A, LGALS1,
LRRC75A, LY6E, MGP, MKNK2, MORF4L1, MT2A, MX1, MYL12A, MYL6, MYL9, NPM1, NT5E, OAS2, OAS3, PABPC1, PARK7, PARP14, PFN1, PGAM4, PGK1, PHLDA1, PIK3R3, PLK2, PLXNA1, PPIA,
PPIF, PSME2, PTTG1IP, RACK1, RAD21, RAP2C, RCN1, RDH10, REEP3, RHOC, RNASE12, RPL10A, RPL11, RPL12, RPL13A, RPL14, RPL15, RPL17, RPL18, RPL18A, RPL19, RPL21, RPL22, RPL23, RPL23A,
RPL26, RPL27, RPL28, RPL29, RPL3, RPL30, RPL31, RPL32, RPL34, RPL35, RPL35A, RPL36, RPL36AL, RPL37, RPL37A, RPL39, RPL4, RPL41, RPL5, RPL7, RPL7A, RPL8, RPL9, RPLP0, RPLP1,
RPS10, RPS11, RPS13, RPS14, RPS15A, RPS16, RPS17, RPS18, RPS19, RPS2, RPS20, RPS21, RPS23, RPS24, RPS25, RPS27, RPS27A, RPS29, RPS3, RPS3A, RPS4X, RPS5, RPS6, RPS7, RPS8,
RPSA, RRM2, RSL24D1, S100A10, S100A11, S100A6, SAMHD1, SEMA3C, SEMA4B, SERBP1, SERPINH1, SHC1, SHISA5, SLC16A1, SLC25A24, SLC25A6, SNRNP200, SOD2, SPARC, SRP9, ST13, STAT1, STAT3, STIP1, STMN1,
TCP1, TGFBI, TGFBR2, THBS1, TIMP1, TIMP2, TMED5, TMEM64, TMSB10, TMSB4X, TNFRSF10B, TNRC6A, TNS3, TOMM20, TP53, TPD52L2, TPI1, TPM3, TPP1, TPT1, TRIM14, TUBA1B, TUBB4B, UBB, UBE2D3,
UBE2V1, UGCG, VDAC1, WDR82P1, YWHAE, YWHAZ, ZNF217, ZNFX1
